Organism: Rattus norvegicus
Source: Enrichr library TG GATES 2020
Set type: genes differentially expressed in rat or human cells and tissues after a compound
Resource: https://toxico.nibiohn.go.jp/english/

Genes (135):
Ablim3, Adss1, Amn1, Arhgap11a, Aspm, Atf5, Aurka, Aurkb, Bbs5, Bdh2, Birc5, Bub1, Ca12, Cbx1, Ccna2, Ccnb1, Ccnb2, Ccng2, Cd1d1, Cd99l2, Cdc20, Cdca3, Cdh11, Cdkn2c, Cdkn3,
Cds2, Cenpf, Cenpn, Cenpw, Clybl, Cnot7, Cpne8, Crebl2, Creld2, Crppa, Deptor, Dlgap5, Dut, Ect2, Eogt, Ero1b, Esco2, G6pc2, Gjd3, GM4961, Gstm7, Hmgcr, Hmmr, Hnrnpa1, Hyou1,
Igfbp2, Igg-2a, Kif11, Kif18b, Kif20a, Kif20b, Kif22, Kif23, Klf9, Knstrn, Larp4b, Lcn2, Cdk1, LOC102546432, LOC102554796, Lrrn4, Magi3, Map4k4, Mbnl3, Mbtd1, Me1, Mki67, Mmd2, Mmut, Mnd1,
Mpeg1, Mzt1, Nrep, Nsmce3, Nuf2, Nusap1, P2rx5, Parpbp, Pde4b, Pgm2l1, Phgdh, Pik3c2g, Plcl1, Plk1, Plpp3, Plxna4, Pptc7, Prc1, Prnp, Pttg1, Racgap1, Rbl1, Rnf169, Rsu1, Sack1d,
Sapcd2, Saxo6, Sc5d, Sgk1, Slbp, Slc22a8, Slc39a11, Smc2, Sowahc, Sox6, Spc24, Spc25, Spdl1, Sulf2, Tceal9, Tet3, Tfdp2, Tk1, Tnfrsf11b, Top2a, Tppp, Traf6, Trim25, Trim59, Ttk,
Tubb6, Ube2c, Ube2d1, Vangl1, Wsb1, Zbtb20, Zdhhc2, Zfp420, Zfp518a, Znrf3

Gene list: 24hr tannic acid
